Gene set: BRD-A52530684_-666_A375_6.0_h_10.0_um
Species: Homo sapiens
Database: Harmonizome dataset LINCS L1000 CMAP Signatures of Differentially Expressed Genes for Small Molecules
Set type: small molecule perturbation
Association: gene-small molecule associations by differential expression of gene following small molecule perturbation
Measurement: gene expression by L1000 assay

Increased expression (95):
NUPR1 EIF5A 1060P11.3 TSPAN31 P2RX4 PDGFRA ANXA11 SPARC BBLN IGFBP2 PECAM1 ANXA9 IFITM3 TUBA1A SCG5 CFB PTGS1 NMU GMPR THBS2 BLVRB LRRC17 CYBB COL11A1 CCN5
BLNK MACROH2A1 ALOX5 SCARB2 TNNC1 LTB CDH1 PRKAR2B HLA-C CILP CD99 IFITM2 ALDH5A1 RETREG1 CLIC5 RARRES2 PFKM ACKR3 PLVAP ANXA4 CETN2 EGFL6 AEBP1 GPX3 CD47
COL6A1 COL1A2 STC1 PSENEN EXPH5 IFT57 TPP1 GPD1L SERPING1 CPM PLAU MXRA5 SCNN1A SULF1 GSN CLDN3 DCN IDH2 PSMB9 IFITM1 SELENBP1 MMP1 S100A8 BSG SEMA3C
HLA-DQA1 CALM1 LRRC15 VTCN1 PPFIBP1 ADAM9 MAOA EFHD1 GLG1 EPHX1 ADA2 COL6A3 THY1 ADH1B MAN1A1 AQP1 IGFBP5 COL3A1 RGS5 FILIP1L

Decreased expression (207):
POLR3G, MED13, FADD, SLC7A11, CCNF, SMAD7, PRP4K, FASTKD5, DUSP7, GEM, MAT2A, MED17, HSPH1, CDC25A, IMP3, IGF1R, SUV39H1, KDM2A, SAP30, FBXL14, SIK1, GRWD1, H2AX, ZMYM2, KHDC4,
RBM14, CAPN6, PTX3, COIL, PNN, FN1, MTF2, CCNA2, BTG1, WIPF2, MARCKSL1, ADO, TXLNA, SLC20A1, TBX3, TSC22D2, WEE1, RBM15, WDR82, ABCF3, BAG3, NET1, TAF1D, ZCCHC8, TEX10,
CCDC59, PLK1, VGLL4, NOL11, DKK1, NUP62, SIX2, IER5, TIPARP, CHD1, RRS1, SPRY2, MRPS2, SACS, CHORDC1, IFRD1, SYNJ2, DUSP5, CEBPZ, DUSP2, AURKA, TLE1, SCAF4, ADM, DUSP6,
SCAND1, MCL1, KRT7, ARID4B, TNPO1, CRK, CDKN1B, ZCCHC2, TOB2, FOXJ3, RLF, SECISBP2L, MUC5B, BLCAP, CDC42EP3, HSPA6, HOMER1, HEXIM1, IST1, INTS6, CENPA, CKS2, SPEN, TCN1, WAPL,
CDCA4, YTHDF1, KLHL21, NOTCH2NLA, MSANTD2, FOSL1, CDC42EP4, ZFP36L2, RPL37A, TOB1, SRSF2, NFATC3, RGS2, GOSR1, CHERP, MARCKS, NOP16, FHL2, SPHK1, ELL2, ETV5, KAT6A, PRPF4, JMJD6, DUSP4,
SETD5, UGCG, SLC5A3, ZNF84, SERPINB5, NFKBIA, TBP, SCAF8, EPHA2, CXCL1, EED, DYRK2, HOXA5, UTP3, MAPKAPK2, RYBP, PHLDA1, PPIF, EXOSC4, DDIT4, HNRNPD, TACC2, COA1, DNAJB1, SOX9,
LHX2, SGK1, KIF2A, PPRC1, DBF4, MAFF, YRDC, TAF5, SLC30A1, RUNX3, IER3, ADORA2B, RNF4, TFF3, MAPK6, THUMPD1, SERTAD2, BASP1, SOWAHC, HSPA8, MAP3K4, CCDC85B, ADRB2, ZNF263, HNRNPDL,
TENT5A, NXT1, DYRK1A, YTHDC1, TIMM9, HOXA10, PDE4D, CDK7, ABL1, GSPT2, SLC22A3, KRT14, ASXL2, KEAP1, S100P, ARHGEF2, TM4SF1, CREBBP, NFIB, NCK1, IER2, PXDC1, FOXC1, RPL36, GEMIN4,
CEBPB, ISG20L2, RANBP6, USP1, ADNP, CHST2, UAP1
